SA-1456039
Homo sapiens, Enrichr library LINCS L1000 Chem Pert Consensus Sigs

Set type: genes differentially expressed after treatment with a drug or compound
Resource: https://maayanlab.cloud/sigcom-lincs/#/Download

Up-regulated or higher (247):
ACP6, ADAM9, ADGRG2, ADORA1, AGA, AK4, ALB, ALDH8A1, ALDOA, AMIGO2, ANK2, ANXA6, AP2M1, APLP2, APOBEC3G, ARL8B, ATP5MF, BAG2, BBOX1, BCL6, BEX1, BHMT2, BRINP1, CACNA1A, CAPN3,
CCDC92, CCNF, CFI, CGA, CHD1L, CHI3L2, CKS2, CLEC11A, CLTC, CLU, COA3, COXFA4, CREB5, CREM, CRIP1, CTSG, CTSO, CX3CR1, DAZAP2, DBR1, DCPH1, DCT, DHRS2, DKK1, DLK1,
DNMT3B, DTNA, DUSP6, EIF4EBP2, ENPEP, ENPP1, EPHA4, EPS8, ERH, F13A1, F3, FABP7, FASTKD3, FBN2, FBXO11, FCGBP, FJX1, FKBP10, FST, GAL, GALNT12, GAS7, GATA4, GATM, GFAP,
GGCT, GLB1L2, GLDC, GLOD4, GPR37, GPRC5B, GREB1, GSTA1, GSTM3, HAL, HEATR1, HILPDA, HOMER3, HOPX, HSD17B2, HSPB8, ICAM1, IGF2BP3, IL17RB, IL1RAP, IL6R, IMPA2, INAVA, IPO13, ITGAE,
ITM2A, KCNJ15, KCNJ16, KCTD3, KDSR, KLHDC8A, KLK5, KLK6, L1TD1, LAMP5, LAPTM4B, LIN28A, LPAR1, LPCAT1, LSM3, MAOB, MAP4K4, MCM5, MGAM, MKNK1, MLC1, MRPS16, MS4A3, MXRA7, NANOG,
NINJ2, NIT2, NKX2-2, NMI, NPC2, NPTX2, NRBF2, NSG1, NUP155, NXT2, OBSL1, OLFML3, OPN3, OSMR, OXTR, PAK1, PBX1, PCDH17, PCNA, PCSK5, PDGFC, PEG3, PELI2, PELO, PFDN5,
PHKA2, PHLDA1, PLAAT3, PLAAT4, PLK1, PLP1, PLSCR3, PMVK, PNMA2, POLE3, POLR2H, PRPS2, PSG5, PSMA2, PSMB4, PSMC1, PSMD2, PTHLH, PTN, PTPN13, PTPRZ1, PTRH2, PTX3, QSOX1, RAB13,
RAD23B, RAP2B, RASSF2, RBP1, RFC4, RHOBTB1, RIDA, RNASE1, RNF24, RNF4, RPA3, RPS26, S100A10, S100A11, SALL2, SCRG1, SDC4, SDHC, SEMA5A, SERPINB10, SERPINB2, SERPINB8, SERPINE2, SERPINH1, SFTPA2,
SFTPB, SLC16A4, SLC3A1, SLC4A4, SLC75A1, SLCO3A1, SLIRP, SLN, SMARCA1, SMARCD3, SNRPG, SOCS6, SRPX2, SRSF5, SSPN, STAR, SYK, TAGLN2, TATDN2, TES, TESC, TEX10, TEX30, THBS4, TIPARP,
TKTL1, TMBIM6, TMT1A, TNC, TNFAIP6, TNFRSF11B, TNNT1, TP53BP2, TPBG, TRIM9, TRIP6, TSPAN6, TXN, TYRP1, UPP1, VPS13A, WASF1, WEE1, YWHAZ, ZIC1, ZMAT3, ZNF586

Down-regulated or lower (246):
FSD1 IRF7 FMO2 RTN1 KCNN4 CKB ASPN NAA15 SH3BP4 DUOX2 ADA2 REEP1 HOXB2 UBE2J1 RNASET2 MAGEA3 RGS5 AGR2 LXN RHOB HSPG2 TXNDC15 FABP5 COBLL1 F12
ID3 DGLUCY DSP NFAT5 MUC4 TSPAN1 MX1 CD40 LYZ HLA-DRA CREB3L2 SRGN CYC1 PAPSS1 JCHAIN SRSF4 MMP12 MZB1 ZKSCAN1 MUC5B XPNPEP1 INHBA FAM171A1 NEBL CD38
SERPINB9 PRKD2 QPCT L1CAM FASTKD5 SLC7A7 MMP7 PALLD FGR NAAA DCN TCF4 CD69 CXCL11 CD14 KRT14 GREM1 PDZRN3 KLF13 NFKB2 COL4A2 SCGB2A2 PLA2G7 TIE1 PROM1
LEF1 PARVA FKBP11 OLFM4 TUBB2A ATP10A GPD1L ARHGEF3 KLK10 CXCL13 WDR7 ST6GAL1 JUP MYCL HOXB13 GCNT3 MAGEA6 IL2RG NNMT CDC25B PCP4 ICAM2 JUNB TNFRSF17 CHST15
BLCAP SLC26A2 DEGS1 C1QA TSPAN8 PMP22 CFB PDCD4 PCDH9 ENTPD4 CST1 GIMAP6 OSBPL10 CTNND1 CASP10 HLA-DQA1 FHL2 TGM2 EHF CD27 KIF5B LAMA4 HLX IRF8 SLC12A2
MAGEA12 PI3 SPON1 FUCA1 TMC5 SERPINB5 IKZF1 LAX1 GNA11 NID1 HMGCS2 CTSK ADAMDEC1 ITGA6 CDH17 MYO1D JAG1 GMPR CYP27B1 PON3 ABHD3 SMAD1 LPIN1 COG5 RSAD2
CD36 SELE CEACAM5 HOXB6 SLAMF7 CLIC5 LILRB2 CTSL KRT6A FABP4 TNFRSF21 FCGR2B TERF2 TBC1D31 ISG20 TNFSF10 CCND3 EXPH5 TFEB CD74 MAPKAPK2 TMPRSS2 PLN CEACAM7 CD200
DIPK1A PLXND1 SP100 MYOF NCF2 GEM TGFB1I1 PLA2G15 RGCC NSMCE4A SVIL HYAL1 LAMC2 POU2AF1 ACP2 P2RY14 TLE5 HBB TCL1A CD93 NR4A2 COL11A1 RPS6KA1 PDLIM3 CXCL10
TPM2 CLDN8 WFS1 ALDH1A1 CYTIP KLF5 ADH1B TACC2 FAM50A ALDH1A2 IFI27 STMN2 SLC44A4 CEACAM1 MARCKS GATA6 COL10A1 SERINC5 CCN2 CCNB1 ID1 TOX3 GNG11 HHEX GRB14
GIMAP4 TESK1 TIMP3 GPX2 FGL2 S100A8 SORBS2 IRF6 LEPR CCDC86 ZNF331 COL5A2 MTUS1 ZNF423 MYO5C TGFBI SOX9 MAGEA4 HSD17B4 KIT NR4A1
